Set: BRD-K90382497_GW-843682X_PC3_24_h_1.11_um
Species: Homo sapiens
Database: Harmonizome dataset LINCS L1000 CMAP Signatures of Differentially Expressed Genes for Small Molecules
Set type: small molecule perturbation
Association: gene-small molecule associations by differential expression of gene following small molecule perturbation
Measurement: gene expression by L1000 assay

Increased expression (38):
- 1060P11.3
- ANPEP (alanyl aminopeptidase, membrane)
- CA2 (carbonic anhydrase 2)
- CD36 (CD36 molecule (CD36 blood group))
- CITED2 (Cbp/p300 interacting transactivator with ED-rich tail 2)
- CXCL3 (C-X-C motif chemokine ligand 3)
- CXCR4 (C-X-C motif chemokine receptor 4)
- CYBRD1 (cytochrome b reductase 1)
- EDN1 (endothelin 1)
- ENPP2 (ectonucleotide pyrophosphatase/phosphodiesterase 2)
- FABP4 (fatty acid binding protein 4)
- FZD5 (frizzled class receptor 5)
- GLIPR1 (GLI pathogenesis related 1)
- GNAS (GNAS complex locus)
- H1-2 (H1.2 linker histone, cluster member)
- H2AC6 (H2A clustered histone 6)
- H2BC12 (H2B clustered histone 12)
- H2BC12L (H2B clustered histone 12 like)
- KRT17 (keratin 17)
- LDHB (lactate dehydrogenase B)
- NNMT (nicotinamide N-methyltransferase)
- NPM1 (nucleophosmin 1)
- NTS (neurotensin)
- NUP98 (nucleoporin 98 and 96 precursor)
- PDK4 (pyruvate dehydrogenase kinase 4)
- PLK2 (polo like kinase 2)
- POSTN (periostin)
- PTGS2 (prostaglandin-endoperoxide synthase 2)
- RUBCNL (rubicon like autophagy enhancer)
- S100P (S100 calcium binding protein P)
- SLC5A6 (solute carrier family 5 member 6)
- SLC7A1 (solute carrier family 7 member 1)
- SLC7A5 (solute carrier family 7 member 5)
- SLPI (secretory leukocyte peptidase inhibitor)
- SRGN (serglycin)
- TCFL5 (transcription factor like 5)
- TPM4 (tropomyosin 4)
- TUBB6 (tubulin beta 6 class V)

Decreased expression (37):
- ARG1 (arginase 1)
- STS (steroid sulfatase)
- SYNGR3 (synaptogyrin 3)
- SFTPA2 (surfactant protein A2)
- DST (dystonin)
- CYP4B1 (cytochrome P450 family 4 subfamily B member 1)
- DTX4 (deltex E3 ubiquitin ligase 4)
- ETV1 (ETS variant transcription factor 1)
- SORL1 (sortilin related receptor 1)
- GAS7 (growth arrest specific 7)
- PTPRD (protein tyrosine phosphatase receptor type D)
- MLLT11 (MLLT11 transcription factor 7 cofactor)
- TXNIP (thioredoxin interacting protein)
- TOP2A (DNA topoisomerase II alpha)
- SPDEF (SAM pointed domain containing ETS transcription factor)
- RGS17 (regulator of G protein signaling 17)
- EIF1AY (eukaryotic translation initiation factor 1A Y-linked)
- ADGRG6 (adhesion G protein-coupled receptor G6)
- ANO1 (anoctamin 1)
- FOXF1 (forkhead box F1)
- ACP3 (acid phosphatase 3)
- FUT8 (fucosyltransferase 8)
- TMT1A (thiol methyltransferase 1A)
- PAM (peptidylglycine alpha-amidating monooxygenase)
- CCP110 (centriolar coiled-coil protein 110)
- ASCL1 (achaete-scute family bHLH transcription factor 1)
- UCP2 (uncoupling protein 2)
- PCP4 (Purkinje cell protein 4)
- SFTPB (surfactant protein B)
- CEACAM6 (CEA cell adhesion molecule 6)
- DPP4 (dipeptidyl peptidase 4)
- HMGA2 (high mobility group AT-hook 2)
- PXDN (peroxidasin)
- RAB31 (RAB31, member RAS oncogene family)
- HPGD (15-hydroxyprostaglandin dehydrogenase)
- AQP9 (aquaporin 9)
- FBLN1 (fibulin 1)
